Gene list: Relugolix_A-172
Species: Homo sapiens
Database: Harmonizome dataset Tahoe Therapeutics Tahoe 100M Perturbation Atlas
Description: Relugolix perturbation in A-172 cell line (Tahoe Therapeutics)
Set type: drug perturbation
Association: gene-drug perturbation associations by differential expression of gene following drug perturbation
Measurement: gene expression by RNA-seq

Increased expression (100):
- IGFBP3 (insulin like growth factor binding protein 3)
- HSP90B1 (heat shock protein 90 beta family member 1)
- PODXL (podocalyxin like)
- CALR (calreticulin)
- HSPA5 (heat shock protein family A (Hsp70) member 5)
- THBS2 (thrombospondin 2)
- KCNQ5 (potassium voltage-gated channel subfamily Q member 5)
- ABCA1 (ATP binding cassette subfamily A member 1)
- LAMC1 (laminin subunit gamma 1)
- COL5A1 (collagen type V alpha 1 chain)
- FN1 (fibronectin 1)
- SLC39A11 (solute carrier family 39 member 11)
- APP (amyloid beta precursor protein)
- AHNAK2 (AHNAK nucleoprotein 2)
- ADAMTS6 (ADAM metallopeptidase with thrombospondin type 1 motif 6)
- CANX (calnexin)
- GOLGA4 (golgin A4)
- PRKAG2 (protein kinase AMP-activated non-catalytic subunit gamma 2)
- TMSB4X (thymosin beta 4 X-linked)
- ANKRD11 (ankyrin repeat domain 11)
- CDH13 (cadherin 13)
- ITGA3 (integrin subunit alpha 3)
- CD109 (CD109 molecule)
- AHNAK (AHNAK nucleoprotein)
- PTMA (prothymosin alpha)
- IGFN1 (immunoglobulin like and fibronectin type III domain containing 1)
- MKI67 (marker of proliferation Ki-67)
- TNKS (tankyrase)
- AKT3 (AKT serine/threonine kinase 3)
- FSTL1 (follistatin like 1)
- P4HB (prolyl 4-hydroxylase subunit beta)
- KLF7 (KLF transcription factor 7)
- MDM2 (MDM2 proto-oncogene)
- TPM4 (tropomyosin 4)
- OASL (2'-5'-oligoadenylate synthetase like)
- CAVIN1 (caveolae associated protein 1)
- MACF1 (microtubule actin crosslinking factor 1)
- BHLHE40 (basic helix-loop-helix family member e40)
- ABI3BP (ABI family member 3 binding protein)
- CENPF (centromere protein F)
- EIF3A (eukaryotic translation initiation factor 3 subunit A)
- DIP2C (DIP2 acetate--CoA ligase C (putative))
- ANXA2 (annexin A2)
- DSPP (dentin sialophosphoprotein)
- ETS1 (ETS proto-oncogene 1, transcription factor)
- COL3A1 (collagen type III alpha 1 chain)
- S100A10 (S100 calcium binding protein A10)
- FBXL7 (F-box and leucine rich repeat protein 7)
- MYH9 (myosin heavy chain 9)
- RIGI (RNA sensor RIG-I)
- SRPK2 (SRSF protein kinase 2)
- NEDD4 (NEDD4 E3 ubiquitin protein ligase)
- PLXNA2 (plexin A2)
- RPS2 (ribosomal protein S2)
- SORBS2 (sorbin and SH3 domain containing 2)
- KDM3A (lysine demethylase 3A)
- GSE1 (Gse1 coiled-coil protein)
- DDIT4 (DNA damage inducible transcript 4)
- SPIRE1 (spire type actin nucleation factor 1)
- PBX3 (PBX homeobox 3)
- RNF168 (ring finger protein 168)
- GARS1 (glycyl-tRNA synthetase 1)
- TPM3 (tropomyosin 3)
- SLC38A1 (solute carrier family 38 member 1)
- PJA2 (praja ring finger ubiquitin ligase 2)
- SH3BP5 (SH3 domain binding protein 5)
- EIF4H (eukaryotic translation initiation factor 4H)
- SPAG9 (sperm associated antigen 9)
- MXI1 (MAX interactor 1, dimerization protein)
- CYTH3 (cytohesin 3)
- KIF5B (kinesin family member 5B)
- TRABD2B (TraB domain containing 2B)
- ARL6IP1 (ARL6 interacting reticulophagy regulator 1)
- SH3KBP1 (SH3 domain containing kinase binding protein 1)
- PLAT (plasminogen activator, tissue type)
- CALM2 (calmodulin 2)
- DGKG (diacylglycerol kinase gamma)
- PALM2AKAP2 (PALM2 and AKAP2 fusion)
- LMO7 (LIM domain 7)
- CEP350 (centrosomal protein 350)
- GADD45B (growth arrest and DNA damage inducible beta)
- NT5E (5'-nucleotidase ecto)
- RAI1 (retinoic acid induced 1)
- P4HA1 (prolyl 4-hydroxylase subunit alpha 1)
- NAV2 (neuron navigator 2)
- FGFR1 (fibroblast growth factor receptor 1)
- FLT1 (fms related receptor tyrosine kinase 1)
- FMN2 (formin 2)
- ASPH (aspartate beta-hydroxylase)
- ALCAM (activated leukocyte cell adhesion molecule)
- GADD45A (growth arrest and DNA damage inducible alpha)
- INSIG1 (insulin induced gene 1)
- COL4A2 (collagen type IV alpha 2 chain)
- IARS1 (isoleucyl-tRNA synthetase 1)
- AFF4 (ALF transcription elongation factor 4)
- ARHGEF10 (Rho guanine nucleotide exchange factor 10)
- GFPT1 (glutamine--fructose-6-phosphate transaminase 1)
- TOP2B (DNA topoisomerase II beta)
- LAMB1 (laminin subunit beta 1)
- PIP5K1A (phosphatidylinositol-4-phosphate 5-kinase type 1 alpha)

Decreased expression (100):
- MT2A (metallothionein 2A)
- TMSB10 (thymosin beta 10)
- SPARC (secreted protein acidic and cysteine rich)
- FNDC3B (fibronectin type III domain containing 3B)
- GAPDH (glyceraldehyde-3-phosphate dehydrogenase)
- SERPINE1 (serpin family E member 1)
- ZBTB20 (zinc finger and BTB domain containing 20)
- MARCKS (myristoylated alanine rich protein kinase C substrate)
- HSP90AA1 (heat shock protein 90 alpha family class A member 1)
- FBN1 (fibrillin 1)
- NAV1 (neuron navigator 1)
- STC1 (stanniocalcin 1)
- GPC6 (glypican 6)
- NDRG1 (N-myc downstream regulated 1)
- POTEF (POTE ankyrin domain family member F)
- PDE4D (phosphodiesterase 4D)
- TIMP2 (TIMP metallopeptidase inhibitor 2)
- PHLDA1 (pleckstrin homology like domain family A member 1)
- IFITM1 (interferon induced transmembrane protein 1)
- COL1A2 (collagen type I alpha 2 chain)
- VCL (vinculin)
- MX2 (MX dynamin like GTPase 2)
- ZFP36L1 (ZFP36 like 1 zinc finger CCCH-type)
- CALM1 (calmodulin 1)
- MYADM (myeloid associated differentiation marker)
- EGFR (epidermal growth factor receptor)
- IFI16 (interferon gamma inducible protein 16)
- PRELID2 (PRELI domain containing 2)
- PLOD2 (procollagen-lysine,2-oxoglutarate 5-dioxygenase 2)
- TRA2A (transformer 2 alpha homolog)
- EIF2AK2 (eukaryotic translation initiation factor 2 alpha kinase 2)
- PSD3 (pleckstrin and Sec7 domain containing 3)
- MYOF (myoferlin)
- GNGT1 (G protein subunit gamma transducin 1)
- INTS6 (integrator complex subunit 6)
- SOD2 (superoxide dismutase 2)
- TFPI (tissue factor pathway inhibitor)
- MT1X (metallothionein 1X)
- SLC8A1 (solute carrier family 8 member A1)
- RUNX1 (RUNX family transcription factor 1)
- KMT2E (lysine methyltransferase 2E (inactive))
- FLNB (filamin B)
- IFITM3 (interferon induced transmembrane protein 3)
- SDK1 (sidekick cell adhesion molecule 1)
- IMMP2L (inner mitochondrial membrane peptidase subunit 2)
- PFN1 (profilin 1)
- TAGLN2 (transgelin 2)
- ACTN4 (actinin alpha 4)
- POLR2A (RNA polymerase II subunit A)
- DPYSL3 (dihydropyrimidinase like 3)
- NUCKS1 (nuclear casein kinase and cyclin dependent kinase substrate 1)
- PCBP2 (poly(rC) binding protein 2)
- MAML2 (mastermind like transcriptional coactivator 2)
- RBM25 (RNA binding motif protein 25)
- COL8A1 (collagen type VIII alpha 1 chain)
- ZSWIM6 (zinc finger SWIM-type containing 6)
- ANKRD12 (ankyrin repeat domain 12)
- TAPBP (TAP binding protein)
- LUC7L3 (LUC7 like 3 pre-mRNA splicing factor)
- ARL4C (ARF like GTPase 4C)
- CBX3 (chromobox 3)
- GNAS (GNAS complex locus)
- SLC22A23 (solute carrier family 22 member 23)
- N4BP2L2 (NEDD4 binding protein 2 like 2)
- AKAP13 (A-kinase anchoring protein 13)
- ERRFI1 (ERBB receptor feedback inhibitor 1)
- DLG1 (discs large MAGUK scaffold protein 1)
- HLA-C (major histocompatibility complex, class I, C)
- RASA2 (RAS p21 protein activator 2)
- DCBLD2 (discoidin, CUB and LCCL domain containing 2)
- ZNFX1 (zinc finger NFX1-type containing 1)
- NRIP1 (nuclear receptor interacting protein 1)
- IFIH1 (interferon induced with helicase C domain 1)
- SMIM44 (small integral membrane protein 44)
- CTNNB1 (catenin beta 1)
- CD81 (CD81 molecule)
- CDK6 (cyclin dependent kinase 6)
- RBMS3 (RNA binding motif single stranded interacting protein 3)
- ERO1A (endoplasmic reticulum oxidoreductase 1 alpha)
- RBM39 (RNA binding motif protein 39)
- SON (SON DNA and RNA binding protein)
- SHOC2 (SHOC2 leucine rich repeat scaffold protein)
- DHRSX (dehydrogenase/reductase X-linked)
- ABL2 (ABL proto-oncogene 2, non-receptor tyrosine kinase)
- PNISR (PNN interacting serine and arginine rich protein)
- SPDYA (speedy/RINGO cell cycle regulator family member A)
- UBAP1 (ubiquitin associated protein 1)
- CYB5R3 (cytochrome b5 reductase 3)
- HDAC9 (histone deacetylase 9)
- TENM3 (teneurin transmembrane protein 3)
- TFG (trafficking from ER to golgi regulator)
- FNIP1 (folliculin interacting protein 1)
- NKTR (natural killer cell triggering receptor)
- PARP14 (poly(ADP-ribose) polymerase family member 14)
- GBE1 (1,4-alpha-glucan branching enzyme 1)
- TEAD1 (TEA domain transcription factor 1)
- SP100 (SP100 nuclear body protein)
- EIF4G2 (eukaryotic translation initiation factor 4 gamma 2)
- ZCCHC7 (zinc finger CCHC-type containing 7)
- BIRC6 (baculoviral IAP repeat containing 6)
